Organism: Homo sapiens
Source: Harmonizome dataset CMAP Signatures of Differentially Expressed Genes for Small Molecules
Set type: small molecule perturbation
Association: gene-small molecule associations by differential expression of gene following small molecule perturbation
Measurement: gene expression by microarray

Increased expression (98):
ABCC2 ABCC9 ACSL5 ACTA2 ALDH8A1 APOLD1 BATF3 BAZ2A BCL2L10 CATSPERB CCN3 CD47 CD53 CD70 CDKL3 CDKN1A CEACAM7 CEL CEP41 CLCN7 CNIH3 CTRC CYP1A1 DKFZP434C153 DNASE1
ECM1 EGR1 EGR3 ERCC2 ETS2 FBXL8 FBXW10B FCGR3B FOSL1 FRMD4A FSTL1 GPER1 GPR87 GUCA1B H2AC6 H2BC10 H2BC17 H2BC5 H3C2 HHAT HMGN5 HP IFI6 IL2RG IRF4
ITGB3 KCTD13 KRT15 LAMB4 LGALS8 LIF LMX1B LOC157562 LRRC17 MADCAM1 MDM2 MGAM MICOS10P1 N4BP2L2 NSUN6 OSBPL7 OTOR PAQR6 PCNX2 PCYOX1L PEX3 PLCB2 PTX3 RGS5 RSL1D1
SERPINI1 SLC30A1 SMIM7 SRGAP3 STEAP4 TECTA TESMIN TMCC2 TMEM120B TMEM144 TNPO2 TPP1 TREX1 TRIM66 UBA7 UCN UTP25 WHRN XAF1 ZBED4 ZEB1 ZNF862 ZRSR2P1

Decreased expression (97):
ARMC6, ARMCX5, ATAD2B, B9D2, BAHCC1, BEX4, BRIP1, C19orf73, CABYR, CAMK1, CAMTA1, CASP7, CBR3, CCDC9, CCNE2, CCP110, CEBPA, CENPI, CEP97, CHKA, CHML, CHORDC1, CRBN, CRISPLD2, CRYBB2P1,
CYP2R1, DGKD, DIXDC1, DLEU2, DNMT3A, EGLN3, EHHADH, ENTPD7, EOGT, EPHA4, FIRRM, FKBP5, FLJ22184, FMO4, GDAP1, GLCE, GPR27, GTF2IRD1, GTPBP8, HSPA2, ID1, IFT88, IL4R, INTS6, KAT2A,
KCTD20, KIZ, KLF11, LHX6, LIN7A, LINC00115, LMNB1, LOC100287590, LRRC20, LYPD1, MAD1L1, MEPCE, MMP9, MSX1, MUM1, PARP16, PCDHB3, PCTP, PLEKHA6, POLA2, PPP1R3C, PPP2R3A, PPP4R3B, PTPN3, REEP1,
RNF126P1, ROCK2, RPRM, SFMBT1, SLC2A6, SLC6A14, SPC25, SULT2B1, TMEM121, TNS2, TRAF5, TRMT11, UTP18, VAV3, WDR70, ZFP69B, ZIC1, ZNF248, ZNF253, ZNF586, ZNF675, ZXDC

Gene list: luteolin-3379
